Organism: Homo sapiens
Source: DSigDB
Evidence: expression signature from Connectivity Map microarrays

Down in HL60 cells (1):
SLC16A3

Down in MCF7 cells (4):
- IFIT1 (interferon induced protein with tetratricopeptide repeats 1)
- RPL37A (ribosomal protein L37a)
- RPS11 (ribosomal protein S11)
- S100A8 (S100 calcium binding protein A8)

Compound: ethionamide
